# 14d IBU

Organism: Rattus norvegicus
Source: Enrichr library TG GATES 2020
Set type: genes differentially expressed in rat or human cells and tissues after a compound
Resource: https://toxico.nibiohn.go.jp/english/

Genes (717):
Abca1, Abca8, Abcc2, Abcc9, Abcd1, Abi1, Ablim1, Ablim3, Abtb3, Acaa2, Acadsb, Acbd6, Acer2, Ackr4, Acly, Acot13, Acot2, Acsf2, Acy3, Acyp1, Adam10, Adhfe1, Adipor2, Adora2b, Adss1,
Agmo, Agpat3, Ahsp, Aig1, Akr1b7, Akr1c1, Akr1c3, Akr1c3l1, Akr1c8, Akr7a3, Alas2, Albfm1, Aldh1a1, Aldh1a7, Aldh1b1, Aldh1l1, Aldh2, Aldh5a1, ALDR5, Alox15, Amot, Ankh, Ankrd37, Anks4b, Apln,
Apoa4, Apol7a, Aqp1, Aqp7, Arhgef28, Arhgef3, Arl6ip1, Armc9, Arpc1b, Asah1, Asns, Aspg, Atg16l2, Atosa, Atp11a, Atp23, Atp5if1, Atp8b1, Atxn1l, Atxn7l3b, Axin2, Bag3, Bbox1, Bcl2l11, Bcl3,
Bcl6b, Bdh1, Bdh2, Bex3, Bmf, Bnip3, Bpgm, Btg2, C10h17orf58, C1qtnf1, C2cd2, C2h4orf46, C4bpa, C4bpb, C8h11orf65, Ca2, Ca3, Ca8, Capn5, Capns1, Caprin2, Cars1, Cav2, Cblb, CBM2,
Ccdc125, Ccl21, Ccnd1, Ccnl2, Cd320, Cd52, Cd5l, Cd63, Cdc25b, Cdc50b, Cdh17, Cdkn1a, Cdr2, Cebpd, Cebpz, Cela1, Cers2, Ces1c, Ces1d, Cgn, Cgrrf1, Chd1, Chka, Chmp4c, Chsy1,
Cimap1b, Cirbp, Cldn10, Clec4m, Cmpk2, Cmtm6, Cmya5, Cndp1, Cnih4, Cnpl, Col5a2, Cops8, Coq10a, Corin, Cpap, Cped1, Cpne8, Crem, Crls1, Crppa, Cry1, Crybg2, Cryl1, Crym, Csf1,
Csnk2a1, Csrp1, Ctr9, Cxcl1, Cxcl9, Cxxc5, Cyb561, Cybb, Cyp2d4, Cyp2e1, Cyp2f4, Cyp2t1, Cyp2u1, Cyp3a18, Cyp3a9, Cyp4a1, Cyp4a8, Cyp4f1, Cyp51, Dapk1, Dcn, Ddc, Ddx39a, Decr1, Defa5,
Dennd2a, Dmgdh, Dock7, Dram1, Dsc2, Dusp1, Ech1, Eci1, Ecscr, Edc3, Efemp2, Efna1, Efna5, Egln3, Egr1, Lbp, Ehhadh, Eif2b4, Eif2s1, Eif4g2, Eif5b, Elapor1, Elavl1, Elovl5, Eml4, Enc1,
Erbb4, Erg28, Esm1, Esr1, Esrrg, Ethe1, Etv6, Extl1, F5, Faap20, Fabp2, Fabp4, Fabp7, Fahd1, Fam117a, Fam117b, Fbxo9, Fga, Fgf1, Fgf21, Fgl1, Fitm2, Fkbp11, Fkbp5, Flrt3,
Flvcr2, Fmo1, Fnip1, Foxh1, Frk, Fry, Fuca1, Fxyd1, G0s2, Gas5, Gas6, Gbe1, Gck, Gcnt2, Gfra3, Gga2, Ggact, Ggcx, Gimap4, Gja5, Gjd3, Gls2, Glyatl2, Gnat1, Gnmt,
Gnpnat1, Gnptab, Golm1, Gpat4, Gpr146, Gpt, Gramd2b, Gramd4, Grem2, Grtp1, Gss, Gsta3, Gstm2, Gstm7, Gstp3, Gucy1b2, Gucy2c, Gulo, H6pd, Hadhb, Hamp, Hao2, Hbb-b1, Hdac2, Heatr4,
Hemgn, Herc6, Herpud1, Hgfac, Hmox1, Hnrnpa3, Hopx, Hs3st6, Hsd11b2, Hspa4, Hyal3, Hyls1, Icoslg, Id2, Ifit2, Ifitm3, Ifnar2, Ift25, Igf2bp3, Igfals, Igfbp1, Igfbp2, Igfbp3, Igll2, Ihh,
Il1rn, Il33, Il6r, Il6st, Il7, Ildr2, Inhba, Inhbb, Inhbe, Inmt, Insig2, Ipo11, Irf2bp2, Irs2, Ivd, Jak3, Jam2, Jchain, Junb, Elk3, Kcnk5, Kctd6, Khk, Kiaa1671, Klf3,
Klf4, Klkb1, Kmt2e, Kng2, Kynu, Lancl1, Lcn2, Ldhd, Lepr, Letm1, Lgals2, Lgals3, Lgalsl, Lgr4, Lipa, Lipc, Lmo7, Lnx2, LOC100912151, LOC102546784, LOC102549726, LOC102550606, LOC102550824, LOC102556004, LOC134484068,
LOC362795, LOC684841, Lonp2, Lox, Lpin1, Lpin2, Lpl, Lrp11, Lrp3, Ltc4s, Lurap1l, Ly75, Lyrm1, Lysmd2, Lztfl1, Mab21l3, Macf1, Macrod1, Mapt, Mbnl3, Mcf2l, Mcm4, Mcts2, Mdh1, Me3,
Mest, Mfge8, Mgarp, Mgll, Mgst3, Micu2, Mid1ip1, Mindy2, Mios, Mmd2, Mmp15, Mpc1, Mrpl33, Msln, Mt2, Mtmr7, Mturn, Mup4l1, MUP8, Myadm, Dtnb, Myo18a, Myo5c, Naa15, Nab2,
Nampt, Naprt, Ndc1, Nde1, Nectin2, Nectin3, Neurl1, Nfatc4, Nfe2l2, Cbfb, Nherf1, Nop58, Nox4, Np4, Npas2, Npdc1, Npw, Nr1d1, Nr1d2, Nr3c1, Nrbp2, Nrep, Nrg1, Nrip1, Nucb2,
Nudt18, Nupr1, Obp3, Odc1, Olr59, Optc, Omd, Orm1, Otc, Oxsm, P2ry2, Pabpc1l2a, Pabpc4, Palmd, Panx1, Papss2, Paqr9, Park7, Parp4, Pcdh18, Pcolce, Pcsk6, Pctp, Pde4b, Pear1, Per2,
Pex19, Pf4, Pfdn6, Phgdh, Phlda3, Phtf1, Pik3c2g, Pilra, Pklr, Pkp2, Pla1a, Pla2g2a, Plbd1, Pld1, Plec, Plin2, Plpp2, Plppr3, Pls3, Pltp, Plxnb1, Pm20d2, Pon3, Pou6f1, Ppa1,
Ppara, Ppard, Ppat, Ppia, Ppp1r3b, Ppp2r5e, Pptc7, Praf2, Prelid2, Prickle2, Prkaca, Prkar2a, Prlr, Procr, Prodh1, PRSS43, Prxl2b, Psat1, Psmc6, Ptgis, Ptgr3, Ptms, Ptprd, Ptprf, Ptprn,
Ptprs, Pygl, Qdpr, Qpct, R3hdm2, Rab30, Rab40b, Ramp2, Rapgef5, Rarb, Rassf3, Ratnp-3b, Rbfa, Rbm38, Rbm47, Rbm48, Rbp2, Rcan1, Rdh5, Rexo4, Rgs16, Rgs4, Rgs5, Rhd, Rhobtb3,
Rhoc, Rin2, Rmdn2, Rnaseh2c, Rnd2, Rnf128, Rnpepl1, Rora, Rraga, Rrbp1, Rrs1, Rsad2, Rsrp1, RT1-CE5, Rtn3, Rubcn, S100a8, S100a9, Sbk1, Sbspon, Scaf11, Scap, Scly, Scn1b, Scpep1,
Sdr42e1, Sds, Sec22b, Sec23b, Selenbp1, Selenoh, Sema4a, Serpina3n, Serpina7, Serpine2, Sez6, Sh3bgr, Sh3bgrl, Shb, Shmt2, Sik2, Simc1, Sirpa, Sirt3, Skil, Slc13a3, Slc13a4, Slc16a12, Slc16a13, Slc17a4,
Slc23a2, Slc25a17, Slc25a21, Slc25a25, Slc26a1, Slc30a3, Slc35d2, Slc39a14, Slc39a4, Slc44a1, Slc44a4, Slc46a1, Slc4a1, Slc4a4, Slc6a6, Slc6a9, Slc7a5, Slc7a7, Slco1a6, Slco1b2, Slfn3, Sltm, Smad1, Smad7, Smarca2,
Smim22, Smtnl2, Socs3, Sod3, Sord, Sorl1, Sp6, Spart, Spice1, Spidr, Spink1, Spmip11, Spon2, Spsb4, Sqor, Sri, Srsf1, Srsf2, Ssr1, Ssx2ip, St6galnac2, St6galnac4, Stab2, Stac3, Stard5,
Stat3, Steap3, Steap4, Stk38, Stx18, Sult1c2a, Susd4, Syce3, Tank, Taok3, Tcf7l2, TCPM1, Tef, Tenm2, Tent5c, Tfpi, Tfr2, Tfrc, Thbd, Thumpd1, Timm10b, Timp1, Timp2, Tiparp, Tkt,
Tm7sf2, Tmed3, Tmem98, Tmt1b, Tnfrsf21, Tnfrsf9, Tob1, Tob2, Tom1l2, Topbp1, Tprn, Tpst2, Traf6, Trim24, Trim47, Trpm4, Tsc22d1, Tsku, Tspan8, Tspo, Tuba4a, Tubb1, Tubb2a, Tubb4a, Tubb4b,
Tusc3, Tut4, Twsg1, Txnrd1, U2af1, Ube2o, Ubxn4, Ucp2, Ugt2b34, Ugt2b34l1, Unc5cl, Upp1, Uroc1, Usp38, Uspl1, Vav2, Vegfb, Vipr1, Vnn1, Vwf, Wdfy1, Wfdc21, Wsb1, Xiap, Xpnpep2,
Xrcc6, Ybx3, Yipf1, Zbtb20, Zdhhc23, Zfas1, Zfc3h1, Zfp318, Zfp518b, Zfp68, Zfp90, Zfp933, Zmiz2, Zmynd8, Znrf1
